Gene set: CPC017 SKB 24H-pdgf receptor tyrosine kinase inhibitor i-10.0
Species: Homo sapiens
Database: Enrichr library LINCS L1000 Chem Pert
Set type: genes differentially expressed after treatment with a drug or compound
Resource: https://clue.io/

Up-regulated or higher (60):
DNAJB4 PRX MMP1 HEATR1 POP5 NQO2 DTNA CEP76 FBXO21 SLC38A7 RNASEH2A PLP1 POLR3F SERPINB3 NET1 SRPK3 ZKSCAN5 PLXDC1 CFLAR SRC GNL3L BBS4 ULK2 SLC38A6 PLS3
MARF1 NOL7 OGFRL1 SLC30A10 BIN3 HOXC13 NR4A2 HAVCR1 RFX1 HPGD ERBB3 PTMA SNAPC3 PLSCR2 LAMA4 KAT6B RIMS2 SLC29A1 SOD2 TPSB2 GSN EPS8L2 HSP90B1 PLSCR4 ADCK2
ARHGEF10 C6orf120 GPR88 SPINK2 RPL31 PLXNB1 BNC2 PLOD2 GCAT PODXL

Down-regulated or lower (156):
ABI2, ACAA2, ACOX1, ADAM17, ADAM5, ADAMTS7, ADK, ADM, ADRB2, AFF1, AGPAT1, AK2, ALOX5AP, ALX3, AMIGO2, ANK2, AOC4P, APEH, APOC4, ARFIP2, ARHGAP25, ARHGEF17, ASB4, ASGR2, ASMT,
ATAD2, ATF4, ATG3, ATG9A, ATOSB, ATP2B1, AZGP1, B4GALT1, B9D2, BAMBI, BCKDK, BCL10, BIRC2, BLVRA, BMP3, BRD3OS, C6orf47, C6orf62, CACNB1, CACYBP, CAPG, CAPNS1, CAV1, CBFA2T2, CCDC106,
CCND1, CCT8L2, CCZ1, CD163, CD55, CDK1, CELF2, CERS4, CHD7, CHRNG, CLCN7, CLEC11A, CMC2, COL1A1, COL6A1, COPS7B, COPS8, COPZ1, COPZ2, CPS1, CPS1-IT1, CREB3L1, CRLF2, DBP, DDX10,
DDX19A, DDX27, DDX31, DLEC1, DMP1, DRD1, DSG2, EDNRA, EIF5A2, ENDOU, EPS8, FAM13A, FAM234B, FDFT1, FKBP15, FSTL3, GAPDH, GATA3, GGCX, H2BC5, HADHA, HDC, HMBS, HSPG2, HTR3A,
IFT81, INPP1, ITCH, ITGA2B, ITGB3, JADE2, KBTBD2, KLF3-AS1, KNG1, LAMA3, LAMB4, LSM14A, MAPKBP1, MICALL1, MNAT1, MRPS2, MTCL1, NAXD, NFE2L2, NHLRC2, NPBWR2, NR2F6, NRF1, NTRK2, NUP133,
OPLAH, OSM, PGAP4, PIGB, PLEKHJ1, PLK1, PMP22, PNLIPRP2, PRB1, PRKCI, RAB27A, RACK1, RARB, RBM15B, RBM6, RBPJ, RETREG2, RRN3, SGCB, SGF29, SHTN1, SSBP2, ST3GAL6, TAF4, TBC1D1,
TBXA2R, TPD52L2, USP1, WDR83OS, XPNPEP2, ZNF821
